Organism: Homo sapiens
Source: Harmonizome dataset NIBR DRUG-seq U2OS MoA Box Gene Expression Profiles
Set type: drug perturbation
Association: gene-drug perturbation associations by differential expression of gene following drug perturbation
Measurement: gene expression by RNA-seq

Increased expression (7):
- RPL35 (ribosomal protein L35)
- NNMT (nicotinamide N-methyltransferase)
- RPS4X (ribosomal protein S4 X-linked)
- NPC2 (NPC intracellular cholesterol transporter 2)
- PMEPA1 (prostate transmembrane protein, androgen induced 1)
- ARF6 (ARF GTPase 6)
- RPS7 (ribosomal protein S7)

Decreased expression (3):
DDIT4 RTCB HSPA1A

Gene list: CB-13-ZM96_0.1uM
Dose=0.1uM, 5-chloro-N2-(4-(1-cyclopropylpiperidin-4-yl)-2-fluoro-5-methylphenyl)-N4-(5-methyl-1H-pyrazol-3-yl)pyrimidine-2,4-diamine (Novartis, 44612496)
Link: https://pubchem.ncbi.nlm.nih.gov/compound/44612496
